Set: LJP006 PC3 24H-ZSTK-474-10
Species: Homo sapiens
Database: Enrichr library LINCS L1000 Chem Pert
Set type: genes differentially expressed after treatment with a drug or compound
Resource: https://clue.io/

Up-regulated or higher (146):
- LOC100272216
- MTSS1 (MTSS I-BAR domain containing 1)
- VGLL1 (vestigial like family member 1)
- SELENOP (selenoprotein P)
- NBR1 (NBR1 autophagy cargo receptor)
- INPP4B (inositol polyphosphate-4-phosphatase type II B)
- KRT8 (keratin 8)
- RBKS (ribokinase)
- YBX3 (Y-box binding protein 3)
- CDKN2A (cyclin dependent kinase inhibitor 2A)
- ABCA8 (ATP binding cassette subfamily A member 8)
- TNS3 (tensin 3)
- CTDSP2 (CTD small phosphatase 2)
- CCNG2 (cyclin G2)
- ANGPT1 (angiopoietin 1)
- CST1 (cystatin SN)
- CDKN1B (cyclin dependent kinase inhibitor 1B)
- SERPINB1 (serpin family B member 1)
- ST6GALNAC2 (ST6 N-acetylgalactosaminide alpha-2,6-sialyltransferase 2)
- QPCT (glutaminyl-peptide cyclotransferase)
- XIST (X inactive specific transcript)
- ANXA4 (annexin A4)
- DUSP4 (dual specificity phosphatase 4)
- AQP1 (aquaporin 1 (Colton blood group))
- SHANK2 (SH3 and multiple ankyrin repeat domains 2)
- IRS1 (insulin receptor substrate 1)
- MET (MET proto-oncogene, receptor tyrosine kinase)
- BASP1 (brain abundant membrane attached signal protein 1)
- PDLIM5 (PDZ and LIM domain 5)
- LGALS8 (galectin 8)
- MGP (matrix Gla protein)
- FMO3 (flavin containing dimethylaniline monoxygenase 3)
- RND3 (Rho family GTPase 3)
- DDAH1 (dimethylarginine dimethylaminohydrolase 1)
- FOXO4 (forkhead box O4)
- ATP9A (ATPase phospholipid transporting 9A)
- SQSTM1 (sequestosome 1)
- ITGB5 (integrin subunit beta 5)
- SFTPB (surfactant protein B)
- SPINT2 (serine peptidase inhibitor, Kunitz type 2)
- HSD17B11 (hydroxysteroid 17-beta dehydrogenase 11)
- ABCC3 (ATP binding cassette subfamily C member 3)
- GAA (alpha glucosidase)
- TNFRSF21 (TNF receptor superfamily member 21)
- EMP1 (epithelial membrane protein 1)
- PGAP3 (post-GPI attachment to proteins phospholipase 3)
- HPGD (15-hydroxyprostaglandin dehydrogenase)
- FGF9 (fibroblast growth factor 9)
- NT5E (5'-nucleotidase ecto)
- KLHL24 (kelch like family member 24)
- MVP (major vault protein)
- KCNN4 (potassium calcium-activated channel subfamily N member 4)
- LIMS1 (LIM zinc finger domain containing 1)
- PBXIP1 (PBX homeobox interacting protein 1)
- TPP1 (tripeptidyl peptidase 1)
- IRS2 (insulin receptor substrate 2)
- CCN1 (cellular communication network factor 1)
- KRT18 (keratin 18)
- SPSB3 (splA/ryanodine receptor domain and SOCS box containing 3)
- LXN (latexin)
- ST6GALNAC5 (ST6 N-acetylgalactosaminide alpha-2,6-sialyltransferase 5)
- P4HTM (prolyl 4-hydroxylase, transmembrane)
- CDK19 (cyclin dependent kinase 19)
- CHMP4A (charged multivesicular body protein 4A)
- NR4A2 (nuclear receptor subfamily 4 group A member 2)
- TMEM59 (transmembrane protein 59)
- TM4SF1 (transmembrane 4 L six family member 1)
- MARCHF6 (membrane associated ring-CH-type finger 6)
- CLIC5 (CLIC family member 5)
- ITIH5 (inter-alpha-trypsin inhibitor heavy chain 5)
- TIMP3 (TIMP metallopeptidase inhibitor 3)
- AMOTL2 (angiomotin like 2)
- KRT19 (keratin 19)
- EFNA1 (ephrin A1)
- PRSS23 (serine protease 23)
- CCN2 (cellular communication network factor 2)
- NET1 (neuroepithelial cell transforming 1)
- ETV1 (ETS variant transcription factor 1)
- DEPP1 (DEPP autophagy regulator 1)
- ADGRF5 (adhesion G protein-coupled receptor F5)
- TXNIP (thioredoxin interacting protein)
- IGBP1 (immunoglobulin binding protein 1)
- IDS (iduronate 2-sulfatase)
- FXR1 (FMR1 autosomal homolog 1)
- GSN (gelsolin)
- SECISBP2L (SECIS binding protein 2 like)
- ADH1B (alcohol dehydrogenase 1B (class I), beta polypeptide)
- PTGS2 (prostaglandin-endoperoxide synthase 2)
- TENT5A (terminal nucleotidyltransferase 5A)
- LEPROT (leptin receptor overlapping transcript)
- PIK3C2B (phosphatidylinositol-4-phosphate 3-kinase catalytic subunit type 2 beta)
- ITGAV (integrin subunit alpha V)
- NOP53 (NOP53 ribosome biogenesis factor)
- ICA1 (islet cell autoantigen 1)
- MYO6 (myosin VI)
- H2BC21 (H2B clustered histone 21)
- SH3BGRL (SH3 domain binding glutamate rich protein like)
- PROM1 (prominin 1)
- ATP6V1D (ATPase H+ transporting V1 subunit D)
- PLCB4 (phospholipase C beta 4)
- S100P (S100 calcium binding protein P)
- MFAP5 (microfibril associated protein 5)
- KRT23 (keratin 23)
- CD55 (CD55 molecule (Cromer blood group))
- ERBB2 (erb-b2 receptor tyrosine kinase 2)
- SORBS2 (sorbin and SH3 domain containing 2)
- N4BP2L2 (NEDD4 binding protein 2 like 2)
- SLC1A1 (solute carrier family 1 member 1)
- IFI27 (interferon alpha inducible protein 27)
- AMIGO2 (adhesion molecule with Ig like domain 2)
- TFPI (tissue factor pathway inhibitor)
- ST18 (ST18 C2H2C-type zinc finger transcription factor)
- ERBB3 (erb-b2 receptor tyrosine kinase 3)
- HNMT (histamine N-methyltransferase)
- SAT1 (spermidine/spermine N1-acetyltransferase 1)
- RTN2 (reticulon 2)
- FOSB (FosB proto-oncogene, AP-1 transcription factor subunit)
- FGF13 (fibroblast growth factor 13)
- MAFF (MAF bZIP transcription factor F)
- H2AC6 (H2A clustered histone 6)
- GASK1B (golgi associated kinase 1B)
- ADAM28 (ADAM metallopeptidase domain 28)
- DEPTOR (DEP domain containing MTOR interacting protein)
- AGR2 (anterior gradient 2, protein disulphide isomerase family member)
- KRT7 (keratin 7)
- PPL (periplakin)
- HLA-DPA1 (major histocompatibility complex, class II, DP alpha 1)
- BCAM (basal cell adhesion molecule (Lutheran blood group))
- CALCOCO1 (calcium binding and coiled-coil domain 1)
- SLC38A2 (solute carrier family 38 member 2)
- MANSC1 (MANSC domain containing 1)
- CEACAM6 (CEA cell adhesion molecule 6)
- CFTR (CF transmembrane conductance regulator)
- FABP4 (fatty acid binding protein 4)
- YPEL5 (yippee like 5)
- SLC25A6 (solute carrier family 25 member 6)
- RGS16 (regulator of G protein signaling 16)
- CDK5RAP3 (CDK5 regulatory subunit associated protein 3)
- LGALS3 (galectin 3)
- TM4SF4 (transmembrane 4 L six family member 4)
- TAX1BP1 (Tax1 binding protein 1)
- STON1 (stonin 1)
- MFGE8 (milk fat globule EGF and factor V/VIII domain containing)
- IGFBP7 (insulin like growth factor binding protein 7)
- AREG (amphiregulin)
- SH3YL1 (SH3 and SYLF domain containing 1)

Down-regulated or lower (113):
ACAT2 AK4 ARPC1A ASF1B ATAD2 ATP6V0E2 AURKB BAD BCAP29 BHLHE40 BNIP3 BRCA1 CA2 CALML3 CCDC86 CCNA2 CDC25A CDC6 CDC7 CENPU CKAP4 COPS3 COTL1 CSE1L CXCL8
DBF4 DDIT4 DLD DNAJC2 DTL EBP EIF5A ELOVL6 EMP3 ENO1 EXO1 EZH2 FABP5 FADS1 FANCI FASN FEN1 GCLM GINS1 GINS2 GPI GPM6B GPR88 H2AX HELLS
HIGD1A HK2 HMGCS1 HNRNPA3 IDH2 IGFBP3 KCTD12 KRT5 LMNB1 LTF MAD2L1 MATN2 MCM10 MCM2 MCM3 MCM4 MCM5 MCM6 MCM7 MELK MLLT11 MYBL2 NAMPT NKX3-1 P4HA2
PAICS PBK PBX3 PI3 PKIA PLOD2 POLE2 PPIF PRKAR2B PSMG1 RAD51 RFC2 RNF138 RRM2 S100A7 SCARB1 SCD SLC16A3 SLC7A11 SNRNP25 SNRPA1 SPC25 SPR SRSF3 SRSF7
SSX2IP STK10 TFDP1 TFRC TIMELESS TK1 TKTL1 TMEM45A TMEM97 TUBG1 TYMS UCHL1 VRK1
